Organism: Homo sapiens
Source: Harmonizome dataset Tahoe Therapeutics Tahoe 100M Perturbation Atlas
Set type: drug perturbation
Association: gene-drug perturbation associations by differential expression of gene following drug perturbation
Measurement: gene expression by RNA-seq

Increased expression (100):
- GBE1 (1,4-alpha-glucan branching enzyme 1)
- NCOR2 (nuclear receptor corepressor 2)
- PCBP2 (poly(rC) binding protein 2)
- MEIS2 (Meis homeobox 2)
- PLCB1 (phospholipase C beta 1)
- GOLGA4 (golgin A4)
- MBNL2 (muscleblind like splicing regulator 2)
- TOP2A (DNA topoisomerase II alpha)
- RBM25 (RNA binding motif protein 25)
- BIRC6 (baculoviral IAP repeat containing 6)
- RASSF8 (Ras association domain family member 8)
- FTO (FTO alpha-ketoglutarate dependent dioxygenase)
- USP34 (ubiquitin specific peptidase 34)
- SH3BP5 (SH3 domain binding protein 5)
- ZMIZ1 (zinc finger MIZ-type containing 1)
- ELP2 (elongator acetyltransferase complex subunit 2)
- YEATS2 (YEATS domain containing 2)
- NEK7 (NIMA related kinase 7)
- ZNF148 (zinc finger protein 148)
- NUP58 (nucleoporin 58)
- ZFC3H1 (zinc finger C3H1-type containing)
- IGF2BP2 (insulin like growth factor 2 mRNA binding protein 2)
- HERC4 (HECT and RLD domain containing E3 ubiquitin protein ligase 4)
- PTPRK (protein tyrosine phosphatase receptor type K)
- ADGRG6 (adhesion G protein-coupled receptor G6)
- MYCN (MYCN proto-oncogene, bHLH transcription factor)
- ARL6IP1 (ARL6 interacting reticulophagy regulator 1)
- MARK3 (microtubule affinity regulating kinase 3)
- SYNCRIP (synaptotagmin binding cytoplasmic RNA interacting protein)
- PELI1 (pellino E3 ubiquitin protein ligase 1)
- CLINT1 (clathrin interactor 1)
- CDH10 (cadherin 10)
- CABIN1 (calcineurin binding protein 1)
- PIP5K1A (phosphatidylinositol-4-phosphate 5-kinase type 1 alpha)
- MKI67 (marker of proliferation Ki-67)
- ADAMTS9 (ADAM metallopeptidase with thrombospondin type 1 motif 9)
- DPH6 (diphthamine biosynthesis 6)
- SLC7A5 (solute carrier family 7 member 5)
- PPFIBP1 (PPFIB scaffold protein 1)
- GNPDA1 (glucosamine-6-phosphate deaminase 1)
- P4HA1 (prolyl 4-hydroxylase subunit alpha 1)
- SH3RF1 (SH3 domain containing ring finger 1)
- AOPEP (aminopeptidase O (putative))
- KDM5A (lysine demethylase 5A)
- TENT5A (terminal nucleotidyltransferase 5A)
- RAB3GAP2 (RAB3 GTPase activating non-catalytic protein subunit 2)
- CD46 (CD46 molecule)
- DDIT4 (DNA damage inducible transcript 4)
- CEP192 (centrosomal protein 192)
- CDPF1 (cysteine rich DPF motif domain containing 1)
- USP36 (ubiquitin specific peptidase 36)
- METTL15 (methyltransferase 15, mitochondrial 12S rRNA N4-cytidine)
- KDM4C (lysine demethylase 4C)
- TBK1 (TANK binding kinase 1)
- FNDC3B (fibronectin type III domain containing 3B)
- HIF1A (hypoxia inducible factor 1 subunit alpha)
- PLCXD1 (phosphatidylinositol specific phospholipase C X domain containing 1)
- UBA6 (ubiquitin like modifier activating enzyme 6)
- MEF2D (myocyte enhancer factor 2D)
- NSUN6 (NOP2/Sun RNA methyltransferase 6)
- NDRG1 (N-myc downstream regulated 1)
- ELF2 (E74 like ETS transcription factor 2)
- SLC6A6 (solute carrier family 6 member 6)
- MTREX (Mtr4 exosome RNA helicase)
- WDPCP (WD repeat containing planar cell polarity effector)
- TOM1L2 (target of myb1 like 2 membrane trafficking protein)
- BCLAF1 (BCL2 associated transcription factor 1)
- AFDN (afadin, adherens junction formation factor)
- IFI16 (interferon gamma inducible protein 16)
- USP12 (ubiquitin specific peptidase 12)
- VEZT (vezatin, adherens junctions transmembrane protein)
- PHLDA1 (pleckstrin homology like domain family A member 1)
- PRKRIP1 (PRKR interacting protein 1)
- SLC25A3 (solute carrier family 25 member 3)
- VEGFA (vascular endothelial growth factor A)
- PLAT (plasminogen activator, tissue type)
- RPRD2 (regulation of nuclear pre-mRNA domain containing 2)
- DOT1L (DOT1 like histone lysine methyltransferase)
- HMGB2 (high mobility group box 2)
- TRIM9 (tripartite motif containing 9)
- FNBP4 (formin binding protein 4)
- RTN4 (reticulon 4)
- FOXO3 (forkhead box O3)
- IRF9 (interferon regulatory factor 9)
- ARMC9 (armadillo repeat containing 9)
- DCAF7 (DDB1 and CUL4 associated factor 7)
- SREBF2 (sterol regulatory element binding transcription factor 2)
- CDC27 (cell division cycle 27)
- RC3H1 (ring finger and CCCH-type domains 1)
- CSNK1A1 (casein kinase 1 alpha 1)
- DCP1A (decapping mRNA 1A)
- SEC24A (SEC24 homolog A, COPII component)
- CWC25 (CWC25 spliceosome associated protein)
- PDGFC (platelet derived growth factor C)
- RUNX1 (RUNX family transcription factor 1)
- POFUT4 (protein O-fucosyltransferase 4)
- TCF7L2 (transcription factor 7 like 2)
- PCBP3 (poly(rC) binding protein 3)
- G2E3 (G2/M-phase specific E3 ubiquitin protein ligase)
- SMARCA4 (SWI/SNF related BAF chromatin remodeling complex subunit ATPase 4)

Decreased expression (100):
VCL, PTMA, ACTG1, HSP90B1, LSAMP, HSPA5, DDX1, HSP90AA1, EXT1, RPL23, AKAP12, HSP90AB1, TIMP3, NRG1, IER3, ENO1, FMN1, RPLP1, VIM, THSD4, LINGO2, LPP, RPS24, RPS6, EGR1,
TPM1, P4HB, HNRNPC, MCL1, RPL31, MSI2, HSPD1, NALF1, LRFN5, TPT1, AEBP2, TPM4, ZSWIM6, UBR5, CPED1, AHNAK, MBNL1, IGFBP3, CANX, GAPDH, RPL38, MYH9, BMPR2, RNF213, HELZ,
NPAS2, FN1, ASH1L, KDM3A, RPL11, COL3A1, CRABP2, UNC5C, ZC3H11A, SYT1, DYNC1H1, TRIB2, RPS19, DLC1, FBXO11, RPL19, NFAT5, ARID4B, POTEF, CTNND1, RPS3, SPTBN1, GPATCH8, RAB7A, YWHAZ,
RBMS3, PNRC1, PDLIM5, DDX5, RCOR1, NPM1, RPL32, TAS2R14, MAP1B, RAI14, CALR, LIMS1, KIF5B, NAP1L1, RHOBTB3, B3GALT1, ZMYM2, GREM2, HMGA2, CALD1, RPL12, AHR, PPP2R2A, HNRNPU, CCND1

Gene set: Pentoxifylline_CHP-212
Pentoxifylline perturbation in CHP-212 cell line (Tahoe Therapeutics)
